Set: Mifepristone-3 mg/kg in Corn Oil-Rat-Liver-3d
Species: Rattus norvegicus
Database: Enrichr library DrugMatrix
Set type: genes differentially expressed in rat or human cells and tissues after a compound
Resource: https://ntp.niehs.nih.gov/drugmatrix/

Up-regulated or higher (281):
Washc3, Bckdhb, Pklr, Dnajc15, Cops9, Wfdc2, Hibadh, Itih4, Kcna2, Lmbrd1, Mrps11, Txnip, Ndufb7, Pkp2, Glyatl2, Klkb1, Ppp1ca, C8b, Txn1, Aasdhppt, Tusc3, Ran, Rpl35a, Lypla1, Pxmp2,
Lrp1, Nupr1, Cyp51, Cdkn1a, Rida, Serpina3c, Rps20, Xirp1, Fmo3, Tnfrsf9, Psmb10, Pfdn5, Rps5, Zfand6, Tmt1a, Polg2, Maf1, Fbxo9, Rpl18, Gc, Sult1e1, Psmb7, Apoo, Aifm1, Yipf1,
Itm2c, Sult1a1, Pnpt1, C9, Bnip3l, Aadac, Mtss1, Pabir1, Sar1b, Nedd8, Adhfe1, Atp6v0b, Rpl23, Anapc2, Cox7b, Ppa1, Mrpl28, Pacc1, Cxcl1, Atp5f1a, As3mt, Glod4, Uxt, F10, Mtx2,
Avpr1a, Alb, Asic3, Hmgb1, Lrpap1, Ccl22, Cyp2a2, Ccng1, Rpl39, Mcee, Il6r, Dpys, Tmed7, Cdc50a, C5h1orf50, Rpl32, Cfap20, Bri3, S100b, Commd5, Clpx, Selenow, LOC685548, Tram1, Lsm5,
Glul, Churc1, Gchfr, Cp, Comt, Rps15, Timm13, Acp2, Ces1c, Tpt1, Ivns1abp, Emc3, Ubl3, Immt, Tnfsf12, Ndufb8, Pkdcc, Rbbp7, Hadhb, Tbca, Smim26, Abhd8, LOC679725, Gtf2h5, LOC120101643,
Pigu, Slc10a1, Tmem14c, Khk, Hexa, Hspe1, Luc7l2, Arl8b, Echdc2, Eif3h, Acox2, Ciao2a, Pfkfb1, Cpt1a, Rps19, Naxd, Fth1, Mrpl16, Stat3, Usp5, Cisd1, Uqcrh, Hnrnpk, Havcr1, Mpc1,
Rps8, Cd3d, Lage3, Jade1, Mobp, Ltap1, Rbis, Prdx4, Akr7a3, Ndufb11, Trap1, St3gal6, Ca3, Ces1e, Spcs3, Stard10, Gsta2, Nme1, Psma2, Trappc6a, Akap4, Pdia3, Pemt, Gemin6, Mtarc2,
Itih3, Adss2, Amfr, Rai14, Dio1, Icam1, Rps10, Rdh7, Bet1, Ppcs, Acadvl, Fads2, Myadm, Pnpla2, Tacr1, Acaa2, Tm9sf2, Dram2, Cyp1a2, Crot, Sult1b1, Timm10, Apoa2, Ftcd, Park7,
Acsl4, Gbe1, Fetub, Mst1, Pfdn1, Cox14, Bag6, C3, Gk, Gnmt, Rps17, Ndufv2, Selenop, Tnfaip1, Timm8a1, Tmem256, Tgoln2, Sdc2, Selenof, Rcl1, Emc2, Tmed2, Eef1b2, Mrps24, Comtd1,
Mrps25, Pnp, Nudt4, Cyp17a1, HSD3B, Plau, Pdia5, Pitrm1, Ndufb5, Prodh2, Scp2, Slc6a13, Rpl6, Mrpl41, Mgmt, Isca2, Enpp3, Hadh, Rsl1d1, Cdh1, Ivd, Spp2, Pebp1, Nme2, Pbld1,
Slc37a4, Cdo1, Cstb, Ndufa5, Serpina10, Sc5d, Rps3a, Ugt2b15, Acat1, Sod1, Dctpp1, Aldh6a1, Nudt21, Akr1d1, Map2k5, Lamtor2, Psmb3, Gsta3, Sertad1, Wdr13, Perp, A2m, Cela1, Tmem205, Cept1,
Asgr2, Ubl4a, Crym, Snrpel1, Cox7a2l, Mat1a

Down-regulated or lower (319):
Trir, Psma1, Plk2, Ndufa3, Hhex, Serpind1, Gda, Tmed9, Slc39a4, Tbce, Slc25a30, Akr1a1, Crem, Serp1, Pnrc1, Rpl10a, Marchf6, Btg2, C1qa, Smim7, Ndufaf8, Sdhb, Cavin3, RGD1565157, Atp5mc2,
Manf, Creld2, Hectd1, Tubb4b, Atp5f1c, Babam2, Tcp1, Sumo3, Sec11a, C4bpb, Abcb11, Anp32a, Tfrc, Hsd17b2, Slc22a7, Atp5mc1, Anpep, Hacl1, Bltp1, Stt3b, Adtrp, Ephx1, Sdhd, Pcca, Cyp2c11,
Tln2, Phb2, Zfp36l1, Psmd6, Atf3, Trak1, Psme1, Ccdc126, Dhrs1, Mrpl17, Gclm, Fos, Upb1, Nr1h3, Oaf, Ndel1, Ier2, Aldh3a2, Pgrmc1, Cd63, Cyp3a23-3a1, Srrm2, Znrf1, Phpt1, Ahcy,
Pon2, Ninj1, Orm1, C13h1orf115, Tars1, Dnpep, Hp, Ldhal1, Apoc1, Mdh2, Adh1c, Abhd14b, Pdk4, Cyp4f6, Cyp2f4, Cyb5a, Napa, Nsun2, Cd14, Gars1, RGD1309362, Atp5po, Pah, Sert1, Esd,
Fads1, Rps11, Apoa5, Smad5, Retsat, Fasn, Cyp2c22, Sigmar1, Cebpa, Fbxw5, Nomo1, Mvd, Echs1, Gclc, Creg1, Tst, Cmc1, Rack1, LOC100125365, Psmc4, Plrg1, Vtn, Pts, Glod5, Slc27a2,
RT1-Da, Dhtkd1, Ang, Vdac2, Nit2, Abcc2, Rarres2, Pgk1, Papss2, Zfp36, Mif, Phlda3, C5l1, Ssr2, Dusp3, G6pc1, Cideb, Tat, Slc34a2, Eef2, Acsl1, Rnase4, Hspa8, Lrp6, Dmgdh,
Slc25a3, Rad23b, Serping1, C1qc, Kynu, Popdc2, Cycs, Pxmp4, Arhgef19, Hrg, Pigr, Ccdc47, Rnf19a, Tmem97, Maob, Gckr, Serf2, Inhbe, Rnaset2, Acss2, Vegfa, Hspa5, Tmub1, Copz1, Srsf5,
Rps6, Lamtor1, Gstm1, Fam120a, Decr1, Mrpl15, Rab38, Cd302, RGD1564906, Nr1h4, Psma5, Hao2, Cyp2e1, Atp5mc3, Psmg1, Nr0b2, Pet100, Fgfr2, Nlgn2, Nptxr, Sult2a1, Nrbp2, Slc25a25, Pck1, Pdia4,
Rb1, Notch2, Cxcl12, Ddc, Lman1, Gucy1b2, Slc38a2, Adamts1, Azgp1, Urah, Csrp1, Serpina3m, Fbp1, Psma4, Acta2, Atp1b1, Acads, Lactb2, Clec4f, Rpl10, Plcg1, Cyp7a1, Dnajc3, C4bpa, Zfp260,
Gsap, Gck, Rraga, Gadd45a, Fgb, Hnrnpm, Nipsnap3a, Psmc2, Hspb8, Adipor2, Abcc6, Copb2, Abi1, Nudt7, LOC120102456, Eci3, Tmem150a, Tsc22d1, Uso1, Sephs2, Cyp3a18, Osgin1, Canx, Apoe, Depp1,
Mpnd, Serpina3n, Acly, G0s2, Lrpprc, Plg, Mgst1, Tgm2, Prdx1, Wbp2, Bzw1, Tmem254, Chkb, Insig2, Cyp2c6, Nit1, Yipf5, Helz2, Tent2, Arap1, Fh, Slpi, Snw1, Tsku, Cox5a,
Atp5f1d, Pttg1ip, Tagln2, Tmem176a, Cd74, Cpt2, Diaph1, Ppp1r3c, Mpst, Cbs, Rbp1, Gamt, Rpl12, Ccl6, Tln1, Dnaaf9, Stac3, Plpp3, Dcxr, Shmt2, Haao, Lamp2, Mogs, Pecr, Macrod1,
Ttn, Apcs, Uqcrc2, Mrps35, Aox1, P4hb, Hmga2, Dnase1l3, Msmo1, C1qb, Ldha, Clu, Mtor, Myh9, Cpn1, Apoa1, Psmd4, Pdlim1, Tfg
